Aplp2 KO mouse GSE25926 sample 398
Mus musculus, Enrichr library Gene Perturbations from GEO

Study: GSE25926
Set type: genes differentially expressed after knockdown, knockout, mutation or overexpression of the named gene
Resource: http://www.ncbi.nlm.nih.gov/geo/

Up-regulated or higher (374):
Mix23, Crhbp, Sft2d3, Sipa1, Ccl21a, Klf6, Pla2g4e, Sytl2, Xkr6, Tsacc, 2210008F06Rik, Rapgefl1, Krt12, Misp3, A530079E22Rik, Timm9, 6430537K16Rik, Insig1, Tceanc, Guf1, Plekho1, Snhg11, Neu2, Cox6a2, C030007I01Rik,
Spata31f1b, Fam163a, 3110070M22Rik, Zfas1, Mtus2, Egfl6, A430108G06Rik, Whamm, Kazald1, Nlrp10, 4122401K19Rik, Foxred2, Nhlrc3, S100a9, Gm2192, Zscan26, Slc22a4, Hsf2, B130052P14Rik, Hypk, Miat, Haus6, AA617406, Unc45b, Gm10501,
Fndc5, Kcnh5, Atp2b3, Afap1, Hnrnpdl, A830010M09Rik, Mansc1, BC048679, Dancr, Ntmt1, S1pr5, C80425, 2210402A03Rik, Fbxo32, 4732440D04Rik, AW495222, Spag1, 4933424C08Rik, 5830474E16Rik, D1Ertd564e, Plac9, Bok, Mreg, 5430411C19Rik, Rassf3,
Npc1l1, Snhg14, Cln6, Tshz2, Tspoap1, Scd3, Kcnk12, A930035E12RIK, Lrrc20, 2610019N06Rik, 8030445P17Rik, Cartpt, BC061194, Opalin, Camp, Tmem232, Pabpc1, Zer1, 1110006E14RIK, Rspo1, Ldb1, Rpp25, Hook2, 6230400D17Rik, Lin7b,
Efcab10, 9130022E09, D130084N16Rik, Rpe65, Lrrcc1, Pak5, Zfp653, Gm12371, Vwa5b2, GM10114, Myh7b, Polr2k, AI836737, Ark2n, Stbd1, AI503301, C1qtnf4, 1600020E01Rik, Zmat4, 5830408B19Rik, Oip5, Gm3556, AI414330, Cyth4, Abcc8,
Amdhd2, Polg2, Tulp4, Pir, 2310039F13Rik, Aspa, Frzb, Kif13a, Csgalnact1, Cort, Zfp810, Xrcc3, 1700085D22Rik, Scn1a, Mirlet7d, Slc60a1, Chil3, Aldh3a1, Mxra7, Hs3st1, Rpap3, S100a8, Chac1, A930013F10Rik, Plch1,
Cd6, Paqr3, Ddit4l, BC030499, Scaper, Mcf2, Oscp1, Rph3a, Rgs6, Xlr3b, Deaf1, Zbtb11os1, Gpr37, Srrm4os, Lgi2, AI428301, Rbm3, Gm6860, Msantd2, Atosa, Gltp, Lrrc4, Spx, Cyp2j6, BC030343,
Btg2, G530011O06Rik, Gm11772, Gask1b, Zfp688, Armcx5, C1ra, Meg3, BC048546, Mdfic2, Rps6kb2, 4930429B21Rik, 1110018N20Rik, 4930518I15Rik, Coxfa4l3, Gm10700, Coro6, F630007L15Rik, Cul5, 6720475J19Rik, Lypd6b, Cirbp, Rhog, Rps15a-ps6, 5730414N17Rik,
1700047M11Rik, Slc38a7, Mir124a-1hg, 130004C03, Zfp846, Dlgap2, Ino80dos, Slc7a3, Ntn5, 2810416G20Rik, D530037H12Rik, A830018L16Rik, Mecr, Ints6l, 4833441D16Rik, Elapor2, Gbp3, 1500011B03Rik, Prss1, Gm10010, Xlr4c, Zfx, Kcnq3, Amn, Arrdc4,
Ephb6, Cmc1, Tfrc, Gm46901, A930025H08Rik, Klhl40, 6430500C12Rik, 2700079J08Rik, Prr5l, Lyrm4, Psg16, Mmgt2, Ifit2, Fn3krp, Taf15, Nell2, Hsd11b1, Rps4l, Uqcc5, Rbm11, Gm21953, 6330418B08Rik, Rbis, 4732423E21Rik, Alg13,
Btbd8, Mthfd2, Krt222, 7530414M10Rik, Erich6, Cenpw, 5031426D15Rik, Myh3, Ppp1r14a, Snapc1, C030004G16Rik, 3110080E11Rik, Hapln4, Slc17a6, AI854517, LOC100505087, Kcns1, Cpxm1, 2310035P21Rik, 1500002K03Rik, 3110027N22Rik, Malat1, Rnf208, Myo16, Tle2,
Mvd, Zfp879, Mir1931, Sycp3, 6330415B21Rik, Shfl, Cep83os, Pde4d, Casp1, Hecw2, Atg4c, Pam, Atf5, Rgs11, Zfp932, Htr1f, E330018D03RIK, Gpr62, 9630010G10Rik, Bltp2, Eif2s3y, Rbmx, Plcd3, Mafb, Pnma3,
9330179D12Rik, Cep131, Mog, Tmem254, D930002L09Rik, Ngp, Pcsk9, 4930447C04Rik, LOC100503146, Rbm45, Nkx2-2, 2900019E01Rik, Abcd2, Hhatl, Fgf12, Pdlim2, D7Ertd443e, Robo2, Selenoo, 0610040B10Rik, Cstad, B130034C11Rik, Adgrf5, Hapstr2, Xrn1,
B230208B08Rik, B3gnt9, Hspb3, P3h4, Abhd18, Arfgap1, Pllp, 9330171B17Rik, AI844685, Armc2, Carlr, Gm4983, B230303A05Rik, Slc7a5, Slc25a35, Itpka, Pnpla3, E330037M01Rik, Gm3892, Apcdd1, Syt2, 5830407P18Rik, Erdr1x, Cox7b2, 6430598H11Rik,
Pkn1, Hjv, LOC100040601, 4930570G19Rik, A330023F24Rik, Gm3893, Tmem132d, Sobp, Gm14399, Cabp1, E030016H06Rik, Cyp39a1, Cd34, Creg2, 9530051E23Rik, Ercc3, Snrpd1, Mical1, Cdc25b, Ccdc59, Zfp809, Zbed6, Zfand1, Ablim3

Down-regulated or lower (226):
0710007G10Rik, 2010308F09Rik, 2310076G05Rik, 2310079G19Rik, 2610005L07Rik, 2610034E01Rik, 2900001G08Rik, 2900097C17RIK, 4930448A20Rik, 4930544L04Rik, 4930579P08Rik, Grp, 6820431F20Rik, 9030619P08Rik, 9430087N24Rik, A2m, A630023P12Rik, A730034C02, Abca4, Abca8a, Ackr3, Adcyap1, AI606473, Ak7, Ankrd45,
Aplp2, Aqp1, AU015777, BC038268, Bdnf, Bhmt, Blnk, C1ql3, Ca12, Calml4, Capsl, Ccnd1, Ccr6, Cd59a, Cdh9, Cdhr1, Cdkn1a, Ceacam18, Ceacam9, Cfap126, Cfap161, Cfap300, Chordc1, Cldn1, Cldn2,
Clic6, Cma1, Cnr1, Col8a2, Cox6b2, Cox8b, Creld2, Crlf2, Crym, Ctsw, D030018L15Rik, Ddit4, Defb1, Defb11, Depp1, Derl3, Dio2, Dleu2, Dmkn, Dnaja4, Doc2b, Dubr, Dusp4, Dynll1, Dyrk3,
Ecrg4, Egr2, Egr3, Lbp, Eif4a1, Emb, Enc1, Eppk1, F5, Fam177a, Fam216b, Fbln7, Folr1, Fosb, Gabra2, Gm10632, Gm19935, Gm3579, Gm4988, Gpr88, Gpx8, H2-T24, H3c2, H4c3, Hes1,
Hnrnpa3, Homer1, Hoxd12, Hsp90b1, Hspa1a, Hspa1b, Hspa5, Hspb1, Hspb8, Hsph1, Htr1b, Htr2c, Htr5b, Ier3, Ifrd1, Insyn2b, Iqgap2, Kbtbd7, Kcna5, Kcne2, Kcnf1, Kcnip3, Kcnj13, Kl, Klf10,
Krt18, Lce1i, Mab21l2, Manf, Matn2, Mlf1, Nabp1, Nnat, Nnt, Arc, Nptx2, Tec, Ntrk1, Nts, Otub2, Otx2, P4ha1, Pax6os1, Pcdh8, Pcdhb1, Pclo, Pcolce, Pcsk1, Pde7b, Pdgfd,
Pdia3, Penk, Pgap1, Pierce1, Pla2g5, Plin4, Popdc3, Ppp1r3c, Prelp, Prkg2, Prlr, Prr32, Ptgs2, Ptrh1, Rasd1, Rdh5, Rec8, Rem2, Rhbdl3, Rnd3, Rnf41, Rpap2, S1pr4, Samt2b, Sap30,
Sbk1, Scara5, Scg2, Sdf2l1, Serinc2, Serpinb11, Serpinb1b, Serpinh1, Sgk1, Sgsm1, Shisa2, Slc18a2, Slc29a4, Slc2a12, Slc39a10, Slc39a4, Slc4a5, Slc5a3, Smoc2, Snca, Sostdc1, Steap1, Stip1, Strip2, Sulf1,
Syt17, Tcstv3, Tekt4, Timp1, Tmem33, Tmem72, Tmprss11a, Trav3-3, Trhr, Trim17, Ttr, Tuba1c, Tubb2a-ps2, Tubb2b, Vat1l, Wdfy1, Wdr86, Wfdc2, Wnt2, Xpo1, Ywhaz, Zdbf2, Zfp180, Zfp185, Zfp189,
Zic1
